Gene list: CB-16-JO93_0.1uM
Species: Homo sapiens
Database: Harmonizome dataset NIBR DRUG-seq U2OS MoA Box Gene Expression Profiles
Description: Dose=0.1uM (Novartis)
Set type: drug perturbation
Association: gene-drug perturbation associations by differential expression of gene following drug perturbation
Measurement: gene expression by RNA-seq

Increased expression (2):
- PPDPF (pancreatic progenitor cell differentiation and proliferation factor)
- DMAC1 (distal membrane arm assembly component 1)
